Perturbed factor: MAFB (DataSet_03_155)
Species: Homo sapiens
Database: KnockTF
Method: differential expression after knockdown or knockout of a transcription factor or cofactor; direction is not given

Most changed genes, in the source's order (500):
NR5A1, CCL8, CCL13, CXCL10, CD38, LGMN, GSDMA, CCL2, CXCL11, CXCL9, CXCL1, CXCR2P1, MAFB, PDGFRL, CCL4, CXCL13, EBI3, GFRA2, ADGRE1, TMEM119, CD163L1, TNFRSF4, NEURL3, MMD, CCL7,
GAL3ST4, PID1, LAD1, CCL5, CXCL3, NLRP12, CTSG, CH25H, CCR7, F13A1, UBD, LIN28B, IL12B, CLEC5A, IL10, F2RL3, MMP25, IL32, CES1, OLFML2B, ADA, CD200R1, SELL, CXCL12, ALOX5AP,
WNT5A, LGI2, RBP1, IDO1, EMP2, SLC40A1, CRHBP, ENPP2, TIFAB, CES1P1, SEMA3A, IFI44L, RETN, CES1P2, C3AR1, VCAM1, SMARCD3, THBD, MYH11, CRYBB1, VCAN, MCEMP1, CD163, MAP1LC3A, HAPLN3,
SMPD3, SIGLEC1, GLT1D1, STEAP3, PRL, TMEM26, ABTB3, PLBD1, CD300E, IFNA16, MXD1, TOP1MT, LAMP3, FBLN5, CXCL2, TRIM47, RHOBTB1, GAREM1, PTGIR, THG1L, CATSPER1, HTR1F, SHE, DCANP1, FAS,
SLC41A1, SGPP2, GCNT1, IL2RA, OTX2, CD28, SPIC, NFE2, KCNMB4, ETV5, ADAMTS14, ALCAM, IFITM1, DHRS9, CDC50CP, AZIN2, CCL3L3, GLYATL1, DDRGK1, ETV7, FPR1, LHX2, TRIM50, SAR1B, ITSN1,
SLC22A23, HTR7, CAMP, CBY3, GPR83, LOC400643, GAS6, ADGRE3, SLC25A37, LOC144742, PDCD1LG2, TMEM106A, IGFBP4, SLC7A8, RNF19B, CDA, ACKR4, RIT1, NLN, EPSTI1, GDPD1, OXGR1, DENND11, LOC440896, SGTB,
CMKLR1, TMEM130, FGF12, GATM, FTMT, CCL3, APOBEC3A, OR6N2, MYO7A, GADD45G, TMEM213, POLR3E, FAM174B, GBP1, IGLL5, MRO, PASD1, MS4A6A, GPX3, PVALB, GCSAM, FRZB, CALD1, AIM2, TK2,
WFDC10B, NOTUM, CD93, MTNR1A, PPARGC1A, CFAP95, WIF1, ARHGEF37, RAB3IL1, RPGRIP1L, STAT4, CFB, TIMD4, APPL2, APOBEC3B, ITGA1, GRIN2B, ARRDC4, KCNJ10, HSD11B1, PIK3R6, ARTN, CCL20, IFIT1, ISG20,
LOC728606, CCL19, CCN3, TMEM8B, OAS3, ADSS1, LINC02880, SGMS1, AGO4, SLC22A4, HESX1, ENOX1, PLPP4, TDRKH, TEX14, TRPV4, ITGA4, LOC654433, VGF, IAPP, AP2A2, MT1M, CXCL5, LAG3, ST6GALNAC5,
OXER1, GIMAP6, LRRC20, CD80, TP53INP2, TGFBR1, MARCKS, RGL1, TMEM37, LXN, OR4K2, SDC3, TMEM170B, MC4R, CFHR2, CCDC152, GRB14, PRDM13, CREB5, SV2B, TNIP3, C2orf78, ANTXR1, STAT1, ALK,
TMEM255A, IGF1, KIF12, TEX56P, USP18, FOLR3, OAS1, CIDEB, TTC16, OR6C70, OR52D1, ARG2, SELENOM, ELOVL4, FSCN1, MS4A6E, GABRG3, ADAMTS5, LOC154449, PELI3, RB1, CXCL14, NISCH, HECTD2, LDLR,
MMP1, TRPV5, OAS2, H1-0, FIBIN, KIF24, GPR160, HS3ST1, PKD2L1, OASL, PCYOX1L, OR11G2, KITLG, DHDH, TNFRSF11A, SPOPL, MFSD6, ROR2, COL13A1, KLHL42, PRAM1, IL10RB, PRINS, SLCO2B1, EHF,
AOC1, NEGR1, TRIM14, SLC9A9, IFIT3, SEMA4A, STOX2, MYADML, GPRC5B, MTSS1, SP5, PNMA3, GMPR, TMEM178A, OR10T2, TCF4, GNB1, AMOTL2, SESN3, TMTC2, CD70, HTR2B, HTRA1, ANO10, FAM110B,
MSLNL, COBLL1, RARRES1, PEX5L, CDK14, CNTN6, PTH, FRS3, SNX6, SLC17A3, IDH3A, ENDOU, C1QTNF9B, TNFRSF18, ORM1, RAB42, IFITM3, UBE2QL1, IL18BP, TNF, SLPI, IL40, SCN3A, CDKL4, SNX9,
RHPN1, CEACAM3, LAIR1, DMRTA1, SSTR3, LOC154761, ADRB2, WNT5B, OR14C36, EPOP, KCNQ1, OXCT2, FBLIM1, OLFML3, RFPL4B, OR10K2, TSPAN32, ACP2, FMO4, LOC440704, PLS3, FSCN2, SLC25A29, ZKSCAN4, TLL1,
CCL18, KRTAP13-3, LOC151658, ARHGEF12, KLRK1, IRF7, OR8K1, IL4I1, MGC2889, DPT, KRT3, FGD5, ADORA3, SLC39A12, NT5M, ABCG4, OR11H6, JUN, CALCRL, SLC16A6, NKX2-8, THBS1, SLC11A1, ASGR2, SLC66A1LP,
G0S2, KBTBD11, RAB14, TANC2, FAM20A, TPD52L2, SGPL1, IRAG1, IL1R1, KLK5, MX1, TCL1B, TXNIP, CD40LG, AGRP, MEFV, GXYLT2, DUSP16, ZBTB47, LHX1, CTSL, SPRR4, TPD52, LOC440910, CHST15,
OR9Q2, SNAI3, SPATS2L, PRR5L, CLEC4C, HHIPL2, FLJ45079, ZNF366, USP13, GSTA5, SLC6A17, ITGB5, TACC2, APOC3, REPS2, SGCE, MFSD6L, CLEC12B, ANKRD35, EDDM3B, NTN1, ESRG, KIAA0513, IFNA10, ADAP2,
PRUNE1, TRNP1, PLCB1, SERPIND1, SRPK2, SORL1, OLR1, IFITM2, HERC6, ORM2, FGFBP2, OR2T12, BATF2, ACMSD, PTX3, TRPC3, TOP2A, GNPDA1, DEFA3, MAF, CSF3R, NINL, NT5C3A, PRLR, FYN,
MELK, PLEKHA7, CIBAR2, NID1, COX8C, CD274, BPESC1, IL7R, BCAR3, SEMA3E, ATP1B4, HRH1, HLF, LOC283888, TRIB3, GCH1, PLK1, VNN2, NOX5, TNFRSF8, CDK5R2, PBK, PRR32, RUNX2, PDCD1
